# CRCGN014_HEPG2_3H:O06

Organism: Homo sapiens
Source: Harmonizome dataset Carcinogenome Chemical Perturbation Carcinogenicity Signatures
Set type: small molecule perturbation
Association: gene-small molecule perturbation associations by differential expression of gene following small molecule perturbation
Measurement: gene expression by L1000 assay

oxytetracycline.hcl 40.0 um perturbation at 3 h in HEPG2 (Carcinogenome)

Increased expression (24):
- DDIT4 (DNA damage inducible transcript 4)
- PCK2 (phosphoenolpyruvate carboxykinase 2, mitochondrial)
- SYNE2 (spectrin repeat containing nuclear envelope protein 2)
- VGLL4 (vestigial like family member 4)
- MTHFD2 (methylenetetrahydrofolate dehydrogenase (NADP+ dependent) 2, methenyltetrahydrofolate cyclohydrolase)
- PEX11A (peroxisomal biogenesis factor 11 alpha)
- MLLT11 (MLLT11 transcription factor 7 cofactor)
- MKNK1 (MAPK interacting serine/threonine kinase 1)
- DENND2D (DENN domain containing 2D)
- CLPX (caseinolytic mitochondrial matrix peptidase chaperone subunit X)
- CYCS (cytochrome c, somatic)
- TRIB3 (tribbles pseudokinase 3)
- AARS1 (alanyl-tRNA synthetase 1)
- FZD7 (frizzled class receptor 7)
- EPN2 (epsin 2)
- MEF2C (myocyte enhancer factor 2C)
- STXBP2 (syntaxin binding protein 2)
- PRR15L (proline rich 15 like)
- ZBTB35 (zinc finger and BTB domain containing 35)
- CCP110 (centriolar coiled-coil protein 110)
- TEX10 (testis expressed 10)
- MOK (MOK protein kinase)
- DYNLT3 (dynein light chain Tctex-type 3)
- HLA-DRA (major histocompatibility complex, class II, DR alpha)

Decreased expression (17):
- CNDP2 (carnosine dipeptidase 2)
- GNAS (GNAS complex locus)
- TLCD3A (TLC domain containing 3A)
- EIF5 (eukaryotic translation initiation factor 5)
- TLR4 (toll like receptor 4)
- TXNDC9 (thioredoxin domain containing 9)
- FAIM (Fas apoptotic inhibitory molecule)
- ST6GALNAC2 (ST6 N-acetylgalactosaminide alpha-2,6-sialyltransferase 2)
- HSD17B11 (hydroxysteroid 17-beta dehydrogenase 11)
- IARS2 (isoleucyl-tRNA synthetase 2, mitochondrial)
- PRPF4 (pre-mRNA splicing tri-snRNP complex factor PRPF4)
- PDHX (pyruvate dehydrogenase complex component X)
- TBC1D31 (TBC1 domain family member 31)
- CDC25B (cell division cycle 25B)
- PCNA (proliferating cell nuclear antigen)
- GET1 (guided entry of tail-anchored proteins factor 1)
- SCAND1 (SCAN domain containing 1)
